Gene list: CRCGN010_HEPG2_24H:O03
Species: Homo sapiens
Database: Harmonizome dataset Carcinogenome Chemical Perturbation Carcinogenicity Signatures
Description: geldanamycin 5.0 um perturbation at 24 h in HEPG2 (Carcinogenome)
Set type: small molecule perturbation
Association: gene-small molecule perturbation associations by differential expression of gene following small molecule perturbation
Measurement: gene expression by L1000 assay

Increased expression (1000):
P4HA2, UBE2L6, DUSP14, MSRA, HSPB1, H2BC21, H2BC12, LOC124907782, TIMP2, CDK7, STK10, DNM1L, HSPA1A, ABHD4, PRKCD, FBXO7, BLCAP, DHRS7, ABL1, CYTH1, ASB7, GNAI1, FRS2, TIMM22, MAP7,
BNIP3L, BAD, MYO10, GFOD1, MEST, USP6NL, CGRRF1, SACM1L, SPAG7, GARRE1, SRC, TPD52L2, HMG20B, SGCB, FOXO4, STIMATE, TNIP1, FAM20B, CEBPZ, YPEL5, NCOA3, TRAF6, BPHL, VAV3, FOXJ3,
BEST2, ARL4C, DSTYK, TWF2, SMARCD2, STYK1, ATP2C1, MKNK1, NR2C2, ANO10, TM9SF2, EED, GRWD1, THSD4, TXNL4B, ZNF571, VGLL4, INSL5, ZBTB7C, TLR3, GABPA, LGMN, HAPSTR1, TMEM109, EFCAB14,
ANO2, IFNAR1, PHAF1, VN1R1, FLT4, CYCS, PLA2G15, GNB5, NOTCH1, APOBR, RIPK1, IST1, MGST3, ZNF254, COL4A1, CA4, IGF2R, SLC35F5, TERF2IP, PPP4R3B, STX17, IMPG2, WDR48, EPN3, ETV3,
METTL16, WIPF2, MYO5A, FBXO11, CHERP, RGPD1, MTMR12, SNX7, BCL2L11, MFSD6, TNFSF18, MBTPS1, PSMB8, PSMD9, POU2F1, NUDCD3, CFLAR, NDEL1, PAK4, TBC1D22B, KAT6A, P2RY10, ZNF394, ATP11B, GLYAT,
HUNK, ZNF362, MS4A12, TCEA2, TNRC6B, ADGRE5, AP1G1, ZNF16, BCL7B, PPP2R5A, ETS1, SLC27A3, DGKE, HMGCR, MCHR1, HOXA2, ZKSCAN4, CEP97, DCTN4, CTSD, NCK1, IKZF5, PSG2, FOXD2, COL17A1,
ZNF675, RNF125, TFDP3, SEC14L4, ELAC1, B3GALT5, GNA13, GHR, RALB, ZNF10, TAPBP, HERC6, MYEF2, RAB30, CASZ1, ZNF250, USP7, RNF11, FASTKD5, RALGDS, PKD2L2, SPRYD7, ZSCAN9, LRPAP1, RTF2,
KLF3, SCYL2, MAST2, CD160, TAS2R7, ERP44, CNOT8, ZFHX3, MED21, ADAMTS8, KL, CCDC186, ZFP69B, GPR50, GTF3C4, PTMS, WASF3, FZD1, MAMLD1, GUCA2B, MKRN1, FABP2, TMEM127, VEZT, PTK2,
PIK3CA, PRDX5, EXO5, MNS1, KCNAB3, DNAJC28, GTPBP8, SETD2, NUCB2, BCO1, CREG1, NR3C1, PKIG, COQ8B, ZKSCAN8, KCNA4, PYGO1, SOCS5, MYH15, ZDHHC7, CABP5, EXPH5, TP53BP2, SLC35A1, KTN1,
NMU, GALC, CASC3, MTMR10, SLC8A2, PAFAH1B1, PTPN21, VAMP3, PNRC1, GLRA1, FOXL1, USP3, CASS4, NR1H2, ZFYVE9, ZNF345, VPS53, GPATCH8, MATK, WDR33, SPSB3, TM9SF3, LBX1, PRL, RAB11FIP2,
DYRK3, IL2, RNF103-CHMP3, GOLT1B, ZBTB39, SPTLC2, UBE2L3, C5AR2, XCL1, LOC122526780, FUT1, PGAP3, TESK1, CIRSR, AHDC1, ZXDB, SLC17A4, MTCH1, SCRN3, TENT4A, PPM1A, IFNA6, BTBD7, ZMYM5, TUFT1,
CBR3, ATP9A, MACO1, ZNF136, AREL1, CEMP1, HBP1, PPP2R5E, ZNF589, POU1F1, H1-5, GABRG3, ENTPD5, PRAF2, COL4A6, EYA3, IL10RB, ABT1, ZIC4, CFHR5, CAPN9, PLA2G2F, CCNK, GSTA1, CRTAM,
DDHD2, PDCL, TAF13, RBMS2, HHLA2, FBXW11, FOXE3, LBR, UGDH, ZNF37A, KLRB1, OXCT1, PRUNE1, ZNF493, MTRF1L, TMEM40, FOXB1, GFI1B, PPP1R13B, SLC22A11, TMLHE, HCRTR1, RANBP9, ZNF322, GOLGA8F,
COMMD9, RFX3, RMND5A, CTDSP2, FAABTP, ENTPD2, GPATCH2L, POU6F2, SCARB1, ELK4, CCL5, SLC28A2, RAB11FIP1, ULK1, KHDRBS2, NIPAL3, OSGIN1, SSTR2, CPLX2, TRIM46, BMP3, NKX2-8, BIRC2, DCAF13, MMAB,
SMURF2, MED25, ZZEF1, CTSW, POU4F3, B3GALT1, TAF7L, NXT2, PRKAA1, XCR1, OPRK1, MLNR, MBTD1, NTF3, LRRC19, IL17F, RNF114, BRSK2, LMBR1L, ZFP36, RCE1, ZNF132, TBCC, IKZF2, SLC12A6,
TEX10, LMAN1L, CYSLTR1, TFAP2A, SESN1, MAGEA8, TMEM212, SLC67A2, AP4E1, APP, AFF3, NDUFAF5, ZFX, PDHX, CACNA2D1, HABP2, DENND2A, TXNIP, RERE, CDC42EP3, ACTR8, BNIP2, TAS2R9, HSD11B2, TMCO1,
LSP1, CLPX, PRRG4, PAQR5, AKAP5, SPACA1, MLEC, EML3, GAL3ST1, TWSG1, F11R, TEF, MTNAP1, ATG14, VPS11, MMP26, KIR3DL3, GRN, DYNC1LI2, ERO1B, CD63, IL26, PLCH1, TRIM49B, BRME1,
CLDN8, SNIP1, SSTR1, KCNB2, ANKS1B, PDE11A, PKN1, PKLR, FSTL4, ATP1B1, ZNF286A, CFAP43, RTP4, ZBTB3, NUCB1, PRKAB2, ILRUN, LDLRAP1, ECHDC2, ZNF749, HINFP, ACVRL1, NRDE2, TNFRSF11A, PCDHB6,
SEMA3D, SUN1, ARMCX4, ZNF550, NTN3, TRPC3, PARP1, RNMT, ZNF460, PDE6A, TBR1, ZNF154, PHC3, PLEKHH3, PPARD, YIF1B, RGS10, CAMK2N1, KPNA5, PCDHGA1, BAHD1, GAN, RASSF8, ASB8, ZNF235,
USH2A, MKRN2, CNGB3, ARRB2, GBX2, GPD2, GPR65, KIRREL1, NEUROG3, PSG3, BSG, VHL, SLC9A3, PTH1R, GNA12, RANBP10, TRHDE, KIAA0232, HNRNPUL2, PYY, TRPM6, ADCYAP1R1, G6PC1, PLEKHG3, MYLIP,
KIAA0408, NEU2, MEAK7, RAB40A, PRKRIP1, BAG4, ZNF440, CDK17, GRID2, SNRK, AOC1, CRY2, POLR1D, JPH2, LPAR4, PRKAG2, LMTK2, ELMO2, SLC2A11, TBX4, PROZ, PTPRF, CNTN5, IGHMBP2, ATG10,
SCAI, GNAT3, HECW1, MAP3K13, UBXN7, PHLPP1, ADAMTS13, SYTL2, CCR3, TEAD3, ASH1L, RHD, NISCH, PTPRS, BAG3, KLHL1, FAM8A1, DAND5, ATPAF2, MYCL, ZSCAN2, GPBP1L1, UBAC1, LCN2, SLC37A4,
UCP1, CLDN11, TAPT1, IL18RAP, QSOX1, ITGA8, VPS37C, KRT9, CMTM6, ZNF549, ZCCHC2, AP3M2, HDAC5, MON1B, YY1, IL21R, CSH2, CDC40, GOLGA6B, CCDC144A, SLC1A6, GPC5, ZNF324, TBX5, DAB2,
ZNF391, ZNF585B, TDRKH, PI4KB, ZNF480, KCTD20, MFAP3L, OR7C1, SCNN1B, GYPC, FOXD3, VPS26C, S1PR5, KIAA0319, TFR2, IL2RB, GLP2R, ST7L, CD177, MORC3, GPR162, ZNF667, NEUROG1, ZNF343, CABP2,
GIT2, CD59, NXPE4, WNT1, ZBP1, RBMXL2, CYTH3, DUSP21, XPO7, TAF11, EPB41L4A, PCLO, GNRHR, PRMT8, REL, CDC14A, EMC3, GPC1, KLHL24, COX4I1, SERTAD2, P4HA1, DAZAP2, VPS39, EPPIN,
LYRM9, PDGFD, LOC128966601, ZNF471, ANKRD11, ALOXE3, NALF1, BRF2, PCK1, TMEM50B, CNGA1, GNGT1, AMMECR1, OPTN, RNASEL, ASIC2, MPZL1, TRIM49D2, RAP1A, LUZP1, MAPK1, CCDC30, STRN, SIDT1, AQP8,
SOD1, GH2, KIF13A, ADD1, TMEM35A, ATRN, ZNF350, CCDC121, AFDN, PLCL2, TSPAN9, PIP5K1C, SYPL1, SLITRK2, FAM246A, ARK2N, PLG, USP24, STXBP1, TACSTD2, SKP1, GPRIN2, KDM6B, CD22, OTUD7B,
MEIS2, KCNG1, ANKRD40CL, HOXB5, KLHL20, ZNF221, CRKL, UPB1, ELL, KCNH1, RAD51B, RALYL, KCNH6, CRX, OR2B2, NPIPA6, ZBTB33, PSG5, TRMT2B, SLC5A7, FN3K, WNT8B, ZNF214, DNMT3A, AFF4,
TAAR5, HOXB2, ALAS1, ZNF8, OTULINL, PPP1R2C, LPAR6, MAP2K6, CEACAM7, LAPTM4A, ACOXL, AMPD3, INHA, GPR161, NPRL3, RHCE, SNX3, SLC9A2, GPR85, OBP2B, PHKA1, KLRC4, CD8A, SYN3, TEP1,
CWH43, CYSLTR2, B4GAT1, ZFR2, EHF, PPP2R5D, NOX3, RPE65, BBX, CNNM4, PRDM13, IL12A, PDE12, ONECUT1, PRDM9, BRINP2, GABRA3, H2BC14, GABRB2, TRPC7, FOXJ2, PCDHGC3, ERI3, OR3A1, RAD21L1,
FPR3, SMPD3, NHERF2, TXLNG, MED9, ZMYM6, FEZF2, SAP30L, GSC2, NUDT13, EMX2, LYRM1, CAPN11, USP12, ZBTB10, SUV39H2, FGF8, MAGIX, SPAG8, IMPG1, ISCA1, GNAL, CSDC2, CNTNAP3B, HCN4,
ADH1A, PSME3IP1, RSAD2, LAP3, MBD5, ZNF44, OR2J2, KLRG1, TLR6, TCF21, CMTR1, PCBD1, ORC4, KAT6B, ZNF74, RNF10, ABCB1, SIX3, ZNF157, HIC2, LGALS9C, TRPC5, PLA2R1, STX6, RAB8B,
FETUB, PRKN, AKAP8L, MED24, NLRP1, HSPB3, TDP2, PCOLCE2, KCNV2, PIGC, LOC124906280, DYRK2, HDAC2, GRIN2A, ZNF34, GRIK1, TMEM50A, PRDM10, FBXO40, LPIN1, MAPRE1, IL3, RAVER2, JARID2, LRIT1,
ATP6AP1, ADGRG1, MAPKAPK2, C6orf89, PGCKA1, ZFAND3, PDE6H, SPOCK3, CLDN5, FEM1B, OGA, LOC100996709, UTF1, CTSF, NPHP1, VGLL1, SOS2, PBXIP1, GPR63, LRRC49, CHST5, PDE6C, KCTD2, CYLD, DRD3,
OCRL, TNFSF14, SP8, NACA2, CAND2, CSHL1, STAT5B, OSER1, LHX6, CHAC1, ST3GAL4, YES1, ZNF780B, HOXD3, PURG, GABARAPL1, UBE2G1, EPHA7, RGS20, PUF60, SLC11A2, INVS, TEX12, PLEKHO1, APPL2,
CACNG1, SEC14L3, ZNF234, ATP1B2, ATXN3L, F8, DYRK1A, CD48, DOT1L, HRK, TLX3, MAPRE2, KIAA0513, CD244, TRIM11, TBX6, AGBL5, SLC5A4, IKBKB, BTNL2, GID4, MUC2, ADAMTS20, LRRC31, AKAP6,
TMEM9B, DGKB, ALAS2, SARAF, ZBTB43, MPPED2, CDK3, CAMSAP1, TESK2, PCDHB3, IQSEC1, CA7, RLF, WASL, IFNA16, P4HTM, CRYBA1, SF3B2, MSH4, TNFRSF9, CUL2, SCARF1, MBOAT7, AMELY, ARR3,
ABCG1, DYNLT3, GUCY1A2, HOXB13, SHH, GLRA3, SLC6A9, TLK2, VCPIP1, OR2W1, MYO15A, GRB14, SEMA3E, MYO1D, PARP8, CBX8, PAPOLB, ADAM10, TMOD3, ATL2, SGPP2, CHRNE, SLC8A1, SSTR5, HMHB1,
CHMP1A, SPTLC3, WNT16, MC3R, BTBD8, ZNF248, LSM14B, MAP1LC3B, OTOR, NEUROG2, MAX, FBXL7, B3GALT2, CDHR5, RASAL2, TMEM144, P2RX6, GAS6, CYP17A1, SEMA6C, PI4K2A, SCIN, PDE4D, TAF4, TBX10,
ZNF12, CACNA1C, PTTG2, TMEM156, DHX8, FMNL3, KRTAP9-9, R3HCC1L, CDK19, CLEC2D, PTPN6, TLL1, CYP3A7-CYP3A51P, ARF1, GUCA2A, SYF2, IFIH1, CCDC57, ST8SIA2, BHMT, CRELD1, TEX13A, GALNT14, SMARCA2, SPRING1

Decreased expression (551):
UBE3C ANKRD10 IARS2 C2CD5 CNDP2 GALE MRPS16 ETFB PLS1 TIMM9 DUSP6 STUB1 ABCB6 ZDHHC6 ARID5B TUBB6 PSMG1 MRPL12 CDC20 DSG2 LSM6 RUVBL1 PPP2R3C MYC IER3
CDK4 HMGA2 POLR2I TRIB1 NFKBIA SCAND1 ST6GALNAC2 PSRC1 HEATR1 ELAC2 INTS3 SLC5A6 ASCC3 ARFIP2 CHMP4B STX4 RSU1 AGL SLC2A6 AURKB CETN3 CCNA2 NLRP2B DDB2 ENOPH1
RBM15B PLEKHJ1 TCFL5 SKIC2 RXYLT1 MYBL2 TLCD3A CCDC86 TCERG1 ADO STAMBP CD320 KHDC4 PAFAH1B3 TXLNA PIH1D1 ZNF593 PCK2 CCNB1 GLOD4 TIMM10 ITGAE DECR1 PIK3R4 KIF14
FAM216A TOP2A SUV39H1 UBE2A PMM2 IDE GNPDA1 RRP9 TSPAN4 POLR3K RPIA IFRD2 NOC3L GEMIN6 NUP85 PYCR1 SRMS DPH2 PMS1 WDR43 EXOSC8 TCTN1 POLR1G COG4 ARHGAP1
ATIC ICAM1 CDK1 KEAP1 PUS1 EPHA2 ATP6V0B HERPUD1 DTYMK RPA3 RAP1GAP RFC2 CEP55 RFC5 SNRNP40 CENPE WDR3 NCAPG2 ASPM PREB CPSF4 PLK1 SRRD LCMT2 TLR4
TFB1M GLRX POLA1 NIPSNAP1 AKAP8 MTERF3 WDR12 EAPP HAT1 NOP16 RMI1 ZBTB35 HADH ABCE1 CBR1 RIOX2 OXLD1 STK25 ALG6 MAD2L1 POLD4 ASF1B NDUFAF3 EBNA1BP2 CDC6
NOLC1 MTO1 TFDP1 ERO1A ICAM2 NIT1 ECH1 FANCI CPNE3 PMVK ENTR1 AKAP11 EGR1 CENPM MAK16 CENPX POLE2 WDR77 CEBPA PDCD11 LIF DNAJA3 GSTZ1 BAZ1A COA4
DHX29 SLC25A46 AXIN1 CDC7 INTS6 MCAT AP1AR TBC1D10C MAT2A COPG1 TSNAX SLC35B1 PALB2 NEDD4 EMC9 MRPL3 COA3 MTG1 ORMDL2 PAM16 ACOD1 NUTF2 SMNDC1 DNA2 AARS1
SDHB MRPS31 GET1 CASP8AP2 IMPDH2 AKR7A2 IPO4 UFM1 RPAP1 GDF15 PPY MRPL17 KIF18B SOAT2 PRKDC GAA CCDC90B IBTK SLF2 GCHFR ALG5 JADE1 SERPINB1 OIP5 SNF8
PUS7 MRTO4 MYL9 MRPS7 APEH CDKN1B TRMT13 BCCIP MRPL46 DHRS4 CARHSP1 EXOSC9 TIMM17B SNRNP25 CRYZ THTPA RMDN1 TUBG1 MUS81 CUTC SLC50A1 SPG11 RFC4 GTF3A BCS1L
MCTS1 NPC1 DHRS2 KIF11 GMPPB TIPIN EIF4EBP3 PLS3 SEH1L CEPT1 CCNB2 AGMAT SNAPC1 NDUFC1 RELB SUCLG2 ATP5MC1 TEDC2 SPDL1 KIF15 VCAN TBP MRPL23 CYREN S100A13
DAPL1 SRP54 GEMIN2 HKDC1 WSB2 SERPINE1 GFUS MPV17 ZNF83 PPRC1 VMP1 NAT9 BIRC5 CSTF3 GTF2E1 BOLA2B LSM2 SLC4A2 FARSA EXOSC5 TRAPPC12 CDKN3 GNL3 XPNPEP1 CBX5
G3BP1 PFAS POLR2H CTSL CD40LG ACADM HMMR ANXA5 FNBP4 DHFR SLIRP KRCC1 ZMIZ1 CBR4 PPCS MRPL19 SLC25A10 MAP3K20 CHST2 RBFA DDX50 MSH5 SUCLA2 PLAAT3 TMEM208
ANAPC10 BCKDK NUP62 TIMM23 AK6 ALDH18A1 MRPS17 SSBP1 PEX10 TWNK UCHL5 CCNH PRR3 BTBD1 ENOSF1 LACTB2 DAZAP1 NDUFAF1 SRSF7 NME1 DCPH1 CALCB ABHD6 HDAC4 EXO1
MRPL58 MAPK13 PAGR1 RRP12 PPP3CB ABLIM1 SUPT20H FASTKD3 GPATCH2 OSMR NACC2 NOP2 MRPL57 SLC25A2 PXMP2 WDR73 CDK2 CCDC51 UBR7 FKBP3 BYSL LSM5 BLM UMPS TERF2
HACD1 RBBP4 CENPS-CORT THOC6 SEC23A ENDOG RWDD2B EIF2S1 APPBP2 MRPS33 PTPRE ZWINT FUT8 STT3A CYB561D2 HIF1A NDUFAF4 TMEM147 UQCRQ SLC25A32 BLMH BORA SMC4 POP5 TTC27
UBE2V2 DERA TAF1A APEX2 CHI3L2 DSCC1 GPX4 SEC23IP ADSL ARHGAP5 ACY1 NRIP1 PDSS1 SMCO4 CHAF1A SRSF6 SQSTM1 ZDHHC24 NSMCE4A ICE2 NDC1 ITPA UROS ILKAP BTAF1
PRMT3 GADD45GIP1 TSEN2 ARMC1 DHX30 TPM1 LBHD1 INTS13 TASOR ADSS2 NUP42 DCK POLA2 ZNF638 SDAD1 CCDC92 WASHC3 MZB1 PES1 SPTAN1 MYCBP CYBC1 SUZ12 FOSL1 MYL6B
AIMP2 AGAP4 WEE1 F3 TRAPPC8 NHP2 TTC4 OXA1L EEF2KMT DYNLL1 HIRIP3 BCAS2 NDUFS7 COQ4 HEBP1 ZZZ3 GATB PDF RBX1 NOAZFP ECT2 ID1 KIF13B MDN1 LARP4
FAM114A2 WASHC4 XPO1 RNF126 DDX56 ISOC1 KYAT3 NEIL3 TCTN3 DLGAP5 NUDC ITGB1BP1 THOC1 SLC22A3 DUS1L DUSP5 GCDH FBXL4 TG DGKD TRIP13 MARCKSL1 BRCA1 SLC39A4 BLTP2
POLR2L QTRT1 LYSET ABCB8 NDUFB1 SAP30 RPS27L DENND2D U2SURP HAUS7 MSANTD2 UQCR10 AEN STRN3 PSPC1 TAF1D MRPL18 GABPB1 MEA1 ASL CST2 UTP14A UFL1 NDUFA7 COL9A3
USP11 C1RL PAXIP1 TIMM13 PAQR4 RNF167 MCM3 PYCR3 CNOT7 SYNE2 METTL1 IL6 THAP11 PNN ERAL1 CDC25B CCNL1 TOR3A MAGED4B MRPS34 PIPOX MCMBP ERH ATRAID MMD
RUVBL2
